# RPS6KA3 knockdown 96h HA1E

Organism: Homo sapiens
Source: Enrichr library L1000 Kinase and GPCR Perturbations
Set type: genes differentially expressed after knockdown, knockout, mutation or overexpression of the named gene
Resource: https://clue.io/

Up-regulated or higher (300):
ACKR5, ACSBG1, ACTA2, ACTL7A, ADAM15, ADAM18, ADARB2, ADGRB2, ADH7, AGFG2, AMBN, AMOT, ANKRD26, APIP, APOBR, APOL1, ARFGAP2, ARHGAP6, ATOH1, AUH, B9D2, BCL11B, BLTP1, BTN2A3P, C22orf31,
C5, C5AR2, CCL27, CCNO, CCT8L2, CD101, CDKL2, CEACAM3, CEACAM8, CEP63, CETP, CHRNB4, CLCN5, CLEC16A, CLXN, CMKLR1, COL4A3, CPA4, CPPED1, CREM, CROCC, CTNNA3, CUL7, CYP11A1, DCTN1,
DHX58, DLGAP1, DNAH6, DOCK3, DOP1A, DST, DTNB, DUSP21, ECE1, EDRF1, EEF1A1, EEF1G, EID1, EIF1AY, EIF2S2, EIF3B, ELOVL6, ENTPD7, ERCC1, FAM120C, FASTKD4, FBXL15, FLII, FOXC2, FOXRED2,
FSTL4, FYN, GAPDH, GATA3, GEMIN7, GGCX, GLT8D1, GLUD1, GNG7, GP6, GPATCH1, GPD2, GPR135, GPR32, GRK6, GSTO1, GTPBP1, HAUS7, HNRNPA1, HOXA3, HOXA7, HSD3B1, HTR1A, HTR4, HYDIN,
IFNA10, IFT122, IGBP1, IGFBP3, IGH, INTS9, IQGAP1, KAT5, KAT7, KDELR1, KDM4C, KDM5D, KHDC4, KLK15, LARGE1, LARP7, LCT, LGALS13, LILRA1, LINC03124, LOC100130331, LOC284244, LOC647070, LRP1B, LRRC3,
LRRC37BP1, LUC7L2, MAGEA10, MAP3K4, MBTPS1, MC2R, MDC1, MEF2A, MEP1B, MEPE, MINDY3, MLH3, MLL4, MLLT10, MOGAT2, MORC2, MOS, MOSPD2, MRPL22, MTF1, MTMR8, MTPAP, MYB, MYCNOS, MZF1,
NAA38, NAA40, NCOA1, NMT1, OGDHL, OLA1, OR12D2, OR52A1, OR7C1, OSBPL10, OSGIN2, OTOF, P2RX2, P2RY6, PABPC1, PACRG, PAX1, PDE1C, PDE6D, PEX16, PHAF1, PHF2, PHF3, PHLPP1, PHYHIP,
PICALM, PIK3R4, PILRA, PIPOX, PLA2G2E, POLR2F, POM121L9P, PPARG, PPIA, PPP1R3D, PRAMEF11, PRKAA2, PRKG2, PRPF18, PRPF38B, PSME2, PSPC1, PTEN, PTGS2, RAD17, RAD50, RASA3, RBP4, RHBG, RHOB,
RIBC2, RPL13, RPL23A, RPL23AP7, RPL27, RPL30, RPL32, RPL37, RPL41, RPL7A, RPL9, RPLP0, RPLP1, RPS10, RPS13, RPS18, RPS2, RPS23, RPS24, RPS29, RPS3A, RPS4X, RPS6, RRAGB, RRP8,
RSPH14, RTCB, RUNX3, SCIN, SCN3B, SEPTIN4, SETDB1, SETX, SFI1, SIGLEC5, SIM1, SLC14A2, SLC25A3, SLC49A3, SLC4A5, SLCO1A2, SNAP91, SNRNP35, SNX1, SOAT2, SPRED2, SSRP1, SSX5, ST3GAL1, STAG1,
STK10, SYF2, SYN2, SYNE2, TAC3, TBX10, TCAF1, TECPR2, TEX13B, TEX28, THOC5, TMEM123, TMEM267, TNKS, TNNI3K, TPSG1, TPT1, TRIM26, TRIM28, TRIM52, TRPV5, TSPY1, TTLL5, TULP1, TWF1,
UBE2K, UGT2A3, URB1, USP34, UTP25, VAV1, VENTXP1, VGLL4, WAPL, WASL, WFS1, WWP2, YBX2, ZBTB25, ZBTB7C, ZNF175, ZNF207, ZNF222, ZNF277, ZNF324B, ZNF442, ZNF518A, ZNF536, ZNF576, ZNF638

Down-regulated or lower (300):
ACHE, ACSBG2, ADAM22, ADAM8, ADAMTSL4, ADRA1A, AGRN, AHDC1, ALX3, AMBP, AMN, ANKS1B, ANP32CP, AP4S1, APBB1IP, APC2, APOM, ARHGAP11A, ARID3A, ARMC9, ARNT2, ARSD, ASB1, ASIC4, ATP2A1,
ATP2C1, ATP5F1B, ATP5MC3, BAZ2A, BCAS4, BEGAIN, BICDL1, BIRC7, BRD1, BTRC, C14ORF56, C1orf159, C6orf47, CABP5, CADM4, CAMK2G, CANT1, CCAR2, CCDC28B, CCNL2, CENPO, CGGBP1, CHAC1, CHRD, CHRNB3,
CMC4, CNOT9, COG4, COLQ, CRCP, CSAD, DAO, DBNDD1, DCUN1D4, DDAH1, DNAH9, DNAJB6, DNM1, DRD3, DSTYK, EFNA5, EIF4G2, EPHA5, EPHB2, ESR2, ESRRA, EXOSC2, F2RL3, FAM110D, FAM13C,
FBXO24, FGF23, FGF3, FGF8, FGFR1, FKBP6, FKRP, FLJ11710, FOXE3, FOXP3, FURIN, FUT5, FUT7, GDAP1L1, GDF9, GGA3, GLMN, GNAT1, GNAT3, GP1BB, GP9, GPR45, GPT, GRIN2B, GUCA1B,
H1-1, H2AJ, HAO2, HGSNAT, HRH1, HTR6, HTR7, IDH3B, IGHV5-78, IKZF2, IKZF4, IL12RB2, ITGAE, JMJD4, KCNH1, KCNQ2, KIAA1549L, KIF15, KIF1C, KLK12, KNL1, KPNA3, KRT19P2, KRT37, KRT83,
KRT8P12, L3MBTL1, LDLR, LINC00312, LINC00588, LMNA, LMO1, LOC100288594, LOC100294145, LOC220077, LOC399491, LOC79999, LRRC41, MARK3, MBL1P, MECR, MGAT4B, MIIP, MIOS, MIR600HG, MMP17, MS4A5, MSX2, MT2A, MT4,
MTCH2, MTMR1, MTNAP1, MYL3, NAA35, NBEAL2, NCKAP1, NCLN, NDE1, NDUFA9, NEU2, NGB, NHERF4, NOL10, NOP14-AS1, NOVA2, NUAK1, NUDCD3, ONECUT1, OR2F1, OR3A2, OR7A10, OR7A17, P2RX3, PAX9,
PBOV1, PCDH8, PCDHB11, PCYT1B, PCYT2, PELI2, PEX1, PFN1, PHLDB1, PIKFYVE, PKN2, PLAU, PLEKHM1, PNLIP, POLQ, POLR2L, POU6F1, PPEF1, PRKACG, PSPN, PTPN11, PTPRB, PTTG2, PWP1, QRICH1,
RAB40A, RAB40AL, RAP2B, RBBP9, RDH16, RELB, RMND5B, RNF17, RNF185, RNLS, RPAIN, RPS6KA6, RREB1, RTCA, SAA3P, SCGB1D2, SCGB2A1, SCLY, SEMA5A, SERPINA6, SFXN3, SGCD, SH3PXD2A, SHH, SIKE1,
SLC11A2, SLC12A4, SLC20A2, SLC2A6, SLC4A7, SLC67A2, SLC9A5, SMO, SOCS7, SOD3, SPIDR, SPRY4, ST8SIA3, SURF2, TAF9B, TBR1, TBX4, TBXA2R, TCP10L, TEDAR, TES, TEX13A, THAP11, THTPA, TMEFF1,
TMEM161A, TMEM50B, TMPRSS11E, TNFSF12, TNK2, TNNT3, TOMM40, TONSL, TP53I11, TPI1, TPM3, TPP2, TRAPPC14, TRAV8-3, TRBV10-2, TRGV5, TRPM3, TRPV6, TSPAN15, TSPO2, TSSK1B, TUBB6, TYMS, UBE3A, UBXN4,
USP46, VANGL1, VCL, VIM, VPS33A, WASHC5, WDR77, WNT2B, YARS2, ZBTB33, ZBTB6, ZC3H7B, ZCCHC4, ZNF124, ZNF174, ZNF221, ZNF234, ZNF24, ZNF510, ZNF593, ZNF613, ZNF639, ZNF696, ZNF76, ZNF79
